Monocrotaline_MIA PaCa-2
Homo sapiens, Harmonizome dataset Tahoe Therapeutics Tahoe 100M Perturbation Atlas

Monocrotaline perturbation in MIA PaCa-2 cell line (Tahoe Therapeutics)

Set type: drug perturbation
Association: gene-drug perturbation associations by differential expression of gene following drug perturbation
Measurement: gene expression by RNA-seq

Increased expression (100):
- HSPA5 (heat shock protein family A (Hsp70) member 5)
- HSP90B1 (heat shock protein 90 beta family member 1)
- TXNRD1 (thioredoxin reductase 1)
- HSP90AB1 (heat shock protein 90 alpha family class B member 1)
- SLC4A7 (solute carrier family 4 member 7)
- GPRC5A (G protein-coupled receptor class C group 5 member A)
- ITGB1 (integrin subunit beta 1)
- GARS1 (glycyl-tRNA synthetase 1)
- FMNL2 (formin like 2)
- UAP1 (UDP-N-acetylglucosamine pyrophosphorylase 1)
- SPAG9 (sperm associated antigen 9)
- CAPRIN2 (caprin family member 2)
- MACF1 (microtubule actin crosslinking factor 1)
- ERO1A (endoplasmic reticulum oxidoreductase 1 alpha)
- NPM1 (nucleophosmin 1)
- RAI1 (retinoic acid induced 1)
- PABPC1 (poly(A) binding protein cytoplasmic 1)
- HSPA9 (heat shock protein family A (Hsp70) member 9)
- GBE1 (1,4-alpha-glucan branching enzyme 1)
- ERRFI1 (ERBB receptor feedback inhibitor 1)
- USP34 (ubiquitin specific peptidase 34)
- NUP58 (nucleoporin 58)
- EREG (epiregulin)
- ADAM17 (ADAM metallopeptidase domain 17)
- BIRC6 (baculoviral IAP repeat containing 6)
- YWHAQ (tyrosine 3-monooxygenase/tryptophan 5-monooxygenase activation protein theta)
- IGF2BP3 (insulin like growth factor 2 mRNA binding protein 3)
- JMJD1C (jumonji domain containing 1C)
- PPP2R2A (protein phosphatase 2 regulatory subunit Balpha)
- ANKRD11 (ankyrin repeat domain 11)
- ARL6IP1 (ARL6 interacting reticulophagy regulator 1)
- TOP1 (DNA topoisomerase I)
- SFPQ (splicing factor proline and glutamine rich)
- FNIP1 (folliculin interacting protein 1)
- HNRNPA2B1 (heterogeneous nuclear ribonucleoprotein A2/B1)
- DYNC1H1 (dynein cytoplasmic 1 heavy chain 1)
- CENPF (centromere protein F)
- KMT2E (lysine methyltransferase 2E (inactive))
- TOP2A (DNA topoisomerase II alpha)
- ZNF292 (zinc finger protein 292)
- TRA2A (transformer 2 alpha homolog)
- RCOR1 (REST corepressor 1)
- YWHAG (tyrosine 3-monooxygenase/tryptophan 5-monooxygenase activation protein gamma)
- PDIA6 (protein disulfide isomerase family A member 6)
- RTN4 (reticulon 4)
- CNOT1 (CCR4-NOT transcription complex subunit 1)
- LDHA (lactate dehydrogenase A)
- TMEM41B (transmembrane protein 41B)
- AHNAK (AHNAK nucleoprotein)
- DNAJB6 (DnaJ heat shock protein family (Hsp40) member B6)
- TSC22D2 (TSC22 domain family member 2)
- PGK1 (phosphoglycerate kinase 1)
- OGA (O-GlcNAcase)
- GCNT2 (glucosaminyl (N-acetyl) transferase 2 (I blood group))
- MYOF (myoferlin)
- SLC38A2 (solute carrier family 38 member 2)
- ASAP1 (ArfGAP with SH3 domain, ankyrin repeat and PH domain 1)
- TM4SF1 (transmembrane 4 L six family member 1)
- BNIP3L (BCL2 interacting protein 3 like)
- KMT2C (lysine methyltransferase 2C)
- UBR4 (ubiquitin protein ligase E3 component n-recognin 4)
- UBC (ubiquitin C)
- TRIO (trio Rho guanine nucleotide exchange factor)
- ZEB1 (zinc finger E-box binding homeobox 1)
- RBM39 (RNA binding motif protein 39)
- COG5 (component of oligomeric golgi complex 5)
- RPS18 (ribosomal protein S18)
- WDR45B (WD repeat domain 45B)
- GSK3B (glycogen synthase kinase 3 beta)
- MYH9 (myosin heavy chain 9)
- RERE (arginine-glutamic acid dipeptide repeats)
- ZFAND3 (zinc finger AN1-type containing 3)
- DSCAM (DS cell adhesion molecule)
- FAR1 (fatty acyl-CoA reductase 1)
- GNAI3 (G protein subunit alpha i3)
- PUM2 (pumilio RNA binding family member 2)
- TRIP12 (thyroid hormone receptor interactor 12)
- SND1 (staphylococcal nuclease and tudor domain containing 1)
- GLS2 (glutaminase 2)
- NBAS (NBAS subunit of NRZ tethering complex)
- RAPGEF6 (Rap guanine nucleotide exchange factor 6)
- CTNNA1 (catenin alpha 1)
- SRPK2 (SRSF protein kinase 2)
- CLTC (clathrin heavy chain)
- KIF1B (kinesin family member 1B)
- QKI (QKI, KH domain containing RNA binding)
- RTTN (rotatin)
- EIF4G2 (eukaryotic translation initiation factor 4 gamma 2)
- ARRDC3 (arrestin domain containing 3)
- NEK10 (NIMA related kinase 10)
- WDR26 (WD repeat domain 26)
- ADAM9 (ADAM metallopeptidase domain 9)
- RRM2 (ribonucleotide reductase regulatory subunit M2)
- EEF1A1 (eukaryotic translation elongation factor 1 alpha 1)
- MBNL2 (muscleblind like splicing regulator 2)
- EIF1 (eukaryotic translation initiation factor 1)
- RABGEF1 (RAB guanine nucleotide exchange factor 1)
- NCKAP1 (NCK associated protein 1)
- KCMF1 (potassium channel modulatory factor 1)
- PTBP2 (polypyrimidine tract binding protein 2)

Decreased expression (100):
- TP63 (tumor protein p63)
- HLA-B (major histocompatibility complex, class I, B)
- SEMA3A (semaphorin 3A)
- CD44 (CD44 molecule (IN blood group))
- RIGI (RNA sensor RIG-I)
- GAPDH (glyceraldehyde-3-phosphate dehydrogenase)
- MT2A (metallothionein 2A)
- SERPINE1 (serpin family E member 1)
- CADM2 (cell adhesion molecule 2)
- RNF213 (ring finger protein 213)
- STAT1 (signal transducer and activator of transcription 1)
- EIF2AK2 (eukaryotic translation initiation factor 2 alpha kinase 2)
- IMMP2L (inner mitochondrial membrane peptidase subunit 2)
- RASSF8 (Ras association domain family member 8)
- VIM (vimentin)
- PARP14 (poly(ADP-ribose) polymerase family member 14)
- IFIH1 (interferon induced with helicase C domain 1)
- ZMYND8 (zinc finger MYND-type containing 8)
- RPL35A (ribosomal protein L35a)
- TPT1 (tumor protein, translationally-controlled 1)
- PSD3 (pleckstrin and Sec7 domain containing 3)
- RPL36 (ribosomal protein L36)
- SP100 (SP100 nuclear body protein)
- WARS1 (tryptophanyl-tRNA synthetase 1)
- RPS19 (ribosomal protein S19)
- B2M (beta-2-microglobulin)
- ZDHHC14 (zDHHC palmitoyltransferase 14)
- DPYD (dihydropyrimidine dehydrogenase)
- PTMA (prothymosin alpha)
- TRIM56 (tripartite motif containing 56)
- SEMA3C (semaphorin 3C)
- TNS3 (tensin 3)
- IFITM1 (interferon induced transmembrane protein 1)
- IFI6 (interferon alpha inducible protein 6)
- CFAP299 (cilia and flagella associated protein 299)
- RPL36A (ribosomal protein L36a)
- FTL (ferritin light chain)
- PDE10A (phosphodiesterase 10A)
- HLA-E (major histocompatibility complex, class I, E)
- RPS6 (ribosomal protein S6)
- SCD (stearoyl-CoA desaturase)
- ARL4C (ARF like GTPase 4C)
- IFIT3 (interferon induced protein with tetratricopeptide repeats 3)
- ZC3HAV1 (zinc finger CCCH-type containing, antiviral 1)
- RPL12 (ribosomal protein L12)
- RPL38 (ribosomal protein L38)
- AHNAK2 (AHNAK nucleoprotein 2)
- RPL31 (ribosomal protein L31)
- HLA-A (major histocompatibility complex, class I, A)
- RPLP2 (ribosomal protein lateral stalk subunit P2)
- ISG15 (ISG15 ubiquitin like modifier)
- SLC25A37 (solute carrier family 25 member 37)
- FTH1 (ferritin heavy chain 1)
- RPL37A (ribosomal protein L37a)
- ANKIB1 (ankyrin repeat and IBR domain containing 1)
- SMYD3 (SET and MYND domain containing 3)
- NR2F1 (nuclear receptor subfamily 2 group F member 1)
- TMSB10 (thymosin beta 10)
- OAS3 (2'-5'-oligoadenylate synthetase 3)
- EFNA5 (ephrin A5)
- IL1RAPL1 (interleukin 1 receptor accessory protein like 1)
- LOC102724023 (glutamine amidotransferase class 1 domain containing 3B)
- CALD1 (caldesmon 1)
- PLSCR1 (phospholipid scramblase 1)
- RPS29 (ribosomal protein S29)
- PMP22 (peripheral myelin protein 22)
- ECE1 (endothelin converting enzyme 1)
- PLEKHA4 (pleckstrin homology domain containing A4)
- RAB27B (RAB27B, member RAS oncogene family)
- RPS27 (ribosomal protein S27)
- RPL28 (ribosomal protein L28)
- RAD50 (RAD50 double strand break repair protein)
- DDX60L (DExD/H-box 60 like)
- DEK (DEK proto-oncogene)
- ENOSF1 (enolase superfamily member 1)
- DNER (delta/notch like EGF repeat containing)
- EPHA4 (EPH receptor A4)
- PARP9 (poly(ADP-ribose) polymerase family member 9)
- COL5A2 (collagen type V alpha 2 chain)
- EXOC4 (exocyst complex component 4)
- WSB1 (WD repeat and SOCS box containing 1)
- PRRC2B (proline rich coiled-coil 2B)
- RPLP1 (ribosomal protein lateral stalk subunit P1)
- MT1E (metallothionein 1E)
- IFITM3 (interferon induced transmembrane protein 3)
- HMGA1 (high mobility group AT-hook 1)
- IFIT2 (interferon induced protein with tetratricopeptide repeats 2)
- TTC28 (tetratricopeptide repeat domain 28)
- KPNB1 (karyopherin subunit beta 1)
- RPL26 (ribosomal protein L26)
- ZNFX1 (zinc finger NFX1-type containing 1)
- DPH6 (diphthamine biosynthesis 6)
- RPL37 (ribosomal protein L37)
- HELZ2 (helicase with zinc finger 2)
- NFAT5 (nuclear factor of activated T cells 5)
- SAMHD1 (SAM and HD domain containing deoxynucleoside triphosphate triphosphohydrolase 1)
- FERMT1 (FERM domain containing kindlin 1)
- RPL34 (ribosomal protein L34)
- PNPT1 (polyribonucleotide nucleotidyltransferase 1)
- RPS10 (ribosomal protein S10)
